Rat Lymphocytes 8-Tetrachlorodibenzo-P-Dioxin Tcdd GSE80953 1
Homo sapiens, Enrichr library RNAseq Automatic GEO Signatures Human

Study: GSE80953
Set type: genes differentially expressed between conditions of a GEO RNA-seq study

Up-regulated or higher (250):
BMF, RP11-756A22.7, TNNC2, C12orf43, CYP1B1, PRPS1P2, RUNX3, CCDC80, ITGA1, CYP1A2, F3, ARMC9, RPS24P8, COQ3, Z97634.3, ISCA1P1, AC017081.1, RPL21P75, NUP133, PTGES3L-AARSD1, GPR75-ASB3, ZNF747, IGF2BP2, DLK2, GALNT14,
H2BC4, SERHL2, LRP5, RUNX1, SLCO4A1, EEF1A1P28, REXO1L1P, RGL1, PPP2R3A, ZFP2, STK32C, KIT, CD99P1, RPS6P22, TBC1D27P, RP11-834C11.7, DDB2, FAM86B1, RDH10, FGR, CLIP4, STX18, H3P6, STX1A, CTD-2192J16.24,
SHLD2P3, DLL1, MYO19, GOLGA2P10, CD93, AC084219.2, ZBED1, ZNF703, MYO7B, WWC3, PUSL1, MFSD11, CHLSN, UPF3AP2, FGF7, HES6, AGRN, AC006538.4, AC079250.1, GPR146, H2AC19, AC017081.3, ARHGAP42, ITGA11, CCT6B,
TIAM1, ADAMTS7, GALNT2, TCAF2, HEXD, SLC25A34, SYTL3, ASPA, GPR55, SLC43A2, RGMB, CFAP119, HTRA4, GVQW1, CD109, RP11-529K1.3, RP3-382I10.7, CEMIP2, RP11-134F2.8, ZNF814, CRPPA, HDDC3, A4GALT, CCSAP, CTD-2270N23.1,
ZNF497, INHBA, TMEM191C, ZNF670-ZNF695, RPS3AP44, EIF2S2P4, CREB5, NBPF8, SLC23A2, AOPEP, UGGT2, ACSL6, PHLDA1, DCBLD1, SOWAHC, ST3GAL3, SPIRE1, CRYM, CDKN2C, COMTD1, PDHX, SH3BGR, ELAPOR1, FSIP2, SYNM,
AC093724.2, HIC1, PIN1, ZWILCH, CTC-435M10.3, RP5-994D16.12, BCL2L15, IGKV1D-37, NDUFB10, RPS27AP2, LSM12P1, GNRHR2P1, IL1R1, TCP11L2, FAR2, CLEC7A, GCSHP5, CTC-273B12.7, IL10RB, CEP19, FSIP1, RP11-819M15.2, RP11-949J7.8, STON1, MYORG,
RP11-583F2.1, TK1, SLC16A13, CALML4, FLT3, SMAD3, FAM50B, FSCN1, PPIAP3, RPS3AP6, PRMT2IP, TPRA1, RP11-465B22.3, PLA2G7, PTDSS2, PFKFB3, ANKRD20A5P, ITGB1BP1, SERPINB2, RELT, TEC, VPS9D1, BIVM, PC, AHRR,
TBXAS1, EREG, CRELD2, ARIH2OS, SEPTIN9, ZFYVE28, ZNF726, CENPU, RPS4XP6, NSFP1, GRN, TIPARP, ZNF446, CCDC144CP, FBXO4, MOGS, SMIM3, PRKCA, RP11-1212A22.4, AC004813.1, RP11-108M9.5, PRPF40B, ZDHHC18, LMNA, OXLD1,
CYTH1, MAGI2, RP11-73M18.2, SPN, GPRC5C, CTD-3214H19.4, IGKV2-28, RP11-61L23.2, KCNRG, RPS19BP1, AK1, ID2, FAM111B, FGFBP3, ITGB3, THBS1, CKAP4, RP11-347C12.1, SHF, RPS2P48, POLR2J2, GSTO2, BBOF1, SHCBP1, RFTN2,
AVIL, TCAF2P1, AC010547.9, ARL4C, CTBP2, DDIT4, EHD4, ECHDC3, LINC00674, SMC5, MTFR2, DECR2, PPAN-P2RY11, MAFG, CRISPLD2, TRAF4, LOXL3, ACP2, CTD-2583A14.9, ANTKMT, SLC2A8, IGKV1D-16, MARCKSL1, USP32P2, LEKR1

Down-regulated or lower (250):
AC006449.1, AC006449.2, AC008522.1, AC026248.1, AC110615.1, AC144530.1, ADAM9, AKR1B15, AL023806.1, AL109923.1, ALDH3B1, ANKLE1, ANKRD34A, ARMC2, ARPC4-TTLL3, ARPIN, ATG9B, ATP6V1E2, BCKDHA, BIVM-ERCC5, BOLA3, C12orf76, C1QTNF3, CABYR, CACNB4,
CAPRIN2, CARD6, CATSPER2, CAV2, CCBE1, CCDC150, CCDC171, CCN2, CD1C, CD200, CDKN2A, CDPF1, CENPV, CEP295NL, CH17-264B6.4, CHMP4C, CLDN12, CLIC5, CMBL, COQ7, CTD-2021K4.1, CTD-2116N17.1, CTD-2370N5.3, CTD-2616J11.11, CTD-2666L21.1,
CTD-3092A11.1, CYP46A1, DIPK1A, DYNLT2, EFNA3, EIF1AXP1, ELMO3, ELOVL7, ERP27, EVI2B, FAM185A, FCRL2, FCRL3, FGF13, FHL2, FNIP2, FRG1GP, GAB1, GALNT8, GBP4, GEN1, GOLGA8J, GOLM1, GRIN3A, GTF2H2B,
GTF2H2C, H4C14, HAAO, HACD1, HAVCR2, HNRNPA1P70, HSD17B2, HSP90AA2P, IFITM3, IGKV1-16, IGKV1-37, IGKV1-39, IGKV1-5, IGKV1-8, IGKV1D-8, IGKV2-24, IGKV2D-28, IGKV3-15, IGKV3-20, IGKV3D-20, IGKV3OR2-268, IGKV4-1, IGKV5-2, IGLC5, IGLV1-44,
IGLV1-47, IGLV2-18, IGLV3-9, IL7R, IQCB1, IQCC, JCHAIN, KCNK6, KIAA1549, KLRG1, KRT8P12, LILRA5, LPAR2, LPCAT2, LRRC2, LST1, LY75-CD302, LY96, MMAA, MMP1, MORN3, MPPE1, MS4A14, MS4A7, MTARC1,
MTERF2, MTO1, MYLK4, NCAPG, NECTIN2, NEMP1, NHSL2, NNAT, NPHP1, NPM1P27, ODR4, OGFRL1, PHYH, PINLYP, PKD2L2, PKIG, PLEK, PLEKHA8P1, PLS1, PLSCR1, POLR1HASP, PRAMENP, PRRG2, PSD, PXMP4,
QTGAL, RAB23, RASA1, RASA4CP, RBM45, RECQL4, RGL4, RGS5, RIMS2, RNASE4, RNF170, RORA, RP11-146B14.1, RP11-175P19.2, RP11-195F19.5, RP11-313P13.4, RP11-403I13.4, RP11-613M10.8, RP11-680G24.4, RP11-745O10.4, RP11-762I7.5, RP11-864I4.1, RP11-96O20.4, RPL17-C18orf32, RPL17P50,
RPL18AP3, RPL21P28, RPL23AP2, RPL5P23, RPL7P11, RPL7P26, RPS3AP5, RPS4XP14, RRAS, SAXO2, SCARF1, SCN4A, SCPEP1, SDK1, SEMA4C, SGK3, SKA1, SLA, SLC14A1, SLC17A9, SLC25A10, SLC25A35, SLC25A53, SLC45A3, SLC4A5,
SLFN12L, SMTN, SNRPEP4, SNX29P1, SNX33, SPATA33, SPDL1, SRR, ST7, ST8SIA1, STAC3, STEAP1B, STIMATE-MUSTN1, SULT1B1, TAF1B, TBC1D32, TBC1D3I, TCEA1P2, TCEAL3, TEKT4P2, THEM4, TK2, TLR7, TMEM40, TMEM71,
TMEM86A, TPH1, TPST2, TSLIG3C, TSPAN4, TSSC2, TTC24, TYW2, UBE2QL1, UBE2W, UTS2B, VSIG10, WBP2NL, ZBTB8A, ZCCHC18, ZFAND4, ZNF14, ZNF18, ZNF19, ZNF286B, ZNF385C, ZNF484, ZNF618, ZNF630, ZNF7
